CPC014 VCAP 6H-BRD-A52193669-10.0
Homo sapiens, Enrichr library LINCS L1000 Chem Pert

Set type: genes differentially expressed after treatment with a drug or compound
Resource: https://clue.io/

Up-regulated or higher (128):
A1CF, ABCD3, ABL1, ABLIM1, ACTB, ADAM18, ADCY2, ADH5, AGBL5, AKAP8L, ALDH18A1, ALDOB, AMDHD2, AMZ2, ANKRD36BP2, ANO1, ANO2, APOE, APOO, APPBP2, ARG2, ARHGAP28, ARHGAP33, ARHGAP35, ARID1A,
ARID4A, ARL6IP1, ARRB2, ART1, ATG4B, ATP11A, ATP5MJ, ATP6V0C, AURKA, BAIAP2, BAP1, BBX, BCLAF1, BSPRY, BTN2A2, C11orf71, C5, CA12, CCDC59, CCL25, CCR9, CD44, CDKN1C, CDKN2A, CEACAM7,
CENPC, CEP63, CHD8, CHMP1B, CHRNG, CIAO3, CLEC16A, CNGB3, CNTN1, COL11A2, CRKL, CT62, CTDP1, CYLD, CYP2A7, DCTN5, DHRS7, DICER1, DMAC2, ECH1, EML3, EN1, ESR1, ETHE1, F11R,
FGF5, FGF6, FNBP1, FOXC2, FUT6, H3C11, HCG4, HEMK1, HERC6, HFE, HGFAC, HIGD1B, HNF4G, HOMER2, HOXD1, HR, HSP90B1, HSPH1, INPP1, JPT2, KLHL21, LAP3, MELK, NABP1, NAXD,
NOTCH1, NR1I2, NREP, NUDT21, NUP93, P4HTM, PHGDH, PLSCR3, POLR1C, PPP6C, PRCP, PTK2B, RAD51C, RBM15B, REG1CP, RHOV, SH3BP5, SMYD3, SORBS3, SPEN, SPR, STX1A, SYK, UBE3B, UTP14A,
XBP1, ZNF512B, ZNF586

Down-regulated or lower (60):
SHTN1, BICD2, KAZALD1, LDLR, PTPRA, IDH3A, NR3C1, KIAA0509, LAX1, P2RY2, CFLAR, MTERF3, CAD, ZWINT, HSPA13, ATP6V0E1, OGFRL1, GPC4, ARTN, CLEC1B, TAF6, P2RY14, DDX31, NRCAM, SMNDC1,
KAZN, PLPBP, GPR85, CYLC1, ENDOU, DGCR6L, RBCK1, ASPN, IPO7, TAPBPL, CMAS, IL16, GUSBP11, DCAF8, COPB2, OGT, SPICE1, ALG6, GFRA3, ADRA1A, NPAS2, CAPG, KPNA6, IDH3G, ANAPC5,
IRF1, HBS1L, DDX27, PUS7L, LINC01565, ALDH9A1, IFT122, ALDOA, FZR1, KCNK7
